Gene set: PAFAH1B3
Organism: Homo sapiens
Source: Harmonizome dataset CM4AI KOLF21J CRISPRi Gene Perturbation Atlas
Set type: gene perturbation
Association: gene-gene perturbation associations by differential expression of gene A following perturbation of gene B
Measurement: gene expression by RNA-seq
platelet-activating factor acetylhydrolase 1b, catalytic subunit 3 (29kDa). This gene encodes an acetylhydrolase that catalyzes the removal of an acetyl group from the glycerol backbone of platelet-activating factor. The encoded enzyme is a subunit of the platelet-activating factor acetylhydrolase isoform 1B complex, which consists of the catalytic beta and gamma subunits and the regulatory alpha subunit. This complex functions in brain development. A translocation between this gene on chromosome 19 and the CDC-like kinase 2 gene on chromosome 1 has been observed, and was associated with mental retardation, ataxia, and atrophy of the brain. Alternatively spliced transcript variants have been described. [provided by RefSeq, Mar 2009] (NCBI Entrez Gene Database, 5050)

Increased expression (248):
ALG10B, OR10AG1, NUTM2A, RAD51AP2, HSD17B13, DYNAP, TGM2, PCDHB4, CD3G, THBD, LRG1, ADTRP, LMOD3, RAB5C, ASIC3, FAM131C, TNFSF15, CLIC5, MMP28, SYT15B, TAS2R19, EIF5A2, ARHGDIG, SMPD3, CCDC83,
HRC, GRM6, CCN6, KCNC2, COL15A1, LZTFL1, ARV1, SMARCD1, PLEKHG4B, SOX14, DCAF4L1, MAP3K7CL, PRR23C, SERPINA12, PRSS41, IGFL3, CD163, PRELP, ANKRD22, ADGRG4, NME5, LONRF3, PBOV1, CPLX4, NPIPA8,
OXT, SLC37A2, OR2J3, MPL, LGALS2, ADAT3, LGI1, F2, FOXR1, PLCH2, PTGER1, GFI1, BHLHE40, RPL3L, TNS4, SLC28A2, CRH, MYO1A, FAM90A12, OTOG, CACHD1, CYP21A2, KRT80, TMPRSS7, PROX2,
TMEM43, BDKRB2, TSPAN8, LY6K, CPHXL2, TRARG1, PTGR3, SPATA31F3, PNMA6F, LITAFD, PNMA8C, ARMH2, CFAP206, SOFU1, FLACC1, JAML, KASH5, MAGIX, CLOCK, HTR3E, WDR38, PTPRQ, OR2A5, PVRIG, SPMAP1,
HHEX, TBX22, MS4A6E, NTRK2, SIX1, VSX2, DSG1, ZSWIM2, C4orf50, NDP, RNF183, ASIC4, IL1R2, PGA5, C7orf57, MYOT, C1QL2, CACNA1S, TMPRSS11D, FAM25G, GPR149, LGALS14, NEUROG1, MR1, ERICH6,
DENND4A, GRIN1, ZC3H13, SPATA31A1, CPSF4L, ESPNL, CABP7, TMIGD2, MEPE, TRIM29, ACSM1, IER5L, HPGDS, PRSS57, SERPIND1, SMYD2, NEK7, DHX15, CFAP126, FOXE3, DAPL1, TAGAP, ZC3H12D, VWA3B, GP1BA,
PATE4, COL6A5, KLK2, SIRPG, CBX8, PAGE4, CYP1A1, CDH26, BCL2L15, ZNF540, ADAM7, OAZ3, DNMT1, POLR3B, SLC38A3, DND1, SLC4A1, C5AR2, PRR29, R3HDML, ICAM4, EBF2, IGF2BP1, KIF12, LPA,
TMEM88, AHSG, RBP4, FNDC3A, FGF4, NMUR2, SLC36A3, RXRG, PHOX2A, STEAP4, TMEM132C, OR6J1, CENPI, TGM4, TTC29, FOXP3, CXorf58, CARD9, WNT4, SNTN, GBX1, BCAS1, APOL6, ADGRF5, POTEI,
LRRC24, GALNTL5, HTR4, FOXS1, PTPN9, CIB4, SH3TC2, TSG101, RNF145, TAF1B, PAPPA, SLCO1B1, MFSD6, ZNF682, SIM1, GMNN, C1orf162, IRS2, HIPK4, DCAKD, FUT1, SELENBP1, ZNF770, PCDHGB7, MRPL55,
NHLRC3, WNK1, LPGAT1, SERINC5, MYCN, KCNH5, TAB3, SHANK1, ASH1L, XXYLT1, SLC35F2, NINJ2, POLR3G, RERE, DNMT3A, MTUS1, ACTN1, LMOD1, FMNL3, TMEM39B, POU2F1, SSTR2, CORO7

Decreased expression (129):
GAS2L1, ARHGDIA, CLIP4, PDE6G, RGPD6, PSD2, MOGAT1, KLK1, MUC20, PTPN7, MTX3, HCST, COA7, NT5E, CAND1, DNAAF3, LGALS4, GEMIN5, SPDYE2B, CDC20, C5orf47, HACL1, ENTREP3, CENPH, BOLA3,
C19orf53, ARSA, KCNRG, DHCR24, PHLDB2, TRIP11, FGFBP1, CD70, IMPG2, RPS9, HEY1, CCDC13, RPS16, RPS11, TGFBI, CLCC1, PCBD1, BTLA, TNFRSF6B, SPINK6, BAX, PCDHB14, ATP5MC1, LHFPL3, UNC79,
RBFA, MSR1, MINAR2, S100Z, SALL2, PPP1R14B, NEDD8, GABRR2, TREH, AKNAD1, ITGA11, ETV3L, FBP2, SVOP, COL14A1, GHR, GBX2, ABI3, MYH7B, BOLL, HSD11B1, GABRD, ABI3BP, HTR2B, FLT1,
FTH1, FABP5, CAMTA2, TMA7, COX6C, SPDYE1, VDAC1, FAAH, PRR19, SLITRK4, ELK4, ARG2, SNRPN, OR2A42, GNG10, RGS2, EXOC3L2, PAFAH1B3, PEX2, P4HA3, CR1, HSD11B2, FAM199X, IPPK, RPL24,
RFC1, MED6, SCO1, RALA, PCDH10, LNPK, OLFML2A, MTCH1, RAD23A, AP1S3, OSTF1, RPL8, MAGOH, PPA1, HMGA2, AGBL5, HMGN1, RPL6, RPL18A, RPL36, F12, CMC4, A1BG, RPL36AL, POLR1C,
MAP1LC3A, CDHR1, TIMM8A, TYW3
